Organism: Mus musculus
Source: Enrichr library RNAseq Automatic GEO Signatures Mouse
Set type: genes differentially expressed between conditions of a GEO RNA-seq study

Up-regulated or higher (250):
Plek, Ncf1, Tpt1-ps3, Igfbp5, Hexb, Fcgr2b, Slc8a1, Oas2, Apba2, Pcdhgb6, Parp12, Serpina3n, Nono, Ccdc190, Kctd12, Ctnnd1, Kcnma1, Gm5431, C1qc, Haspin, Arap1, Ddx24, Gpnmb, Eif4g1, Vsir,
Pycard, Rigi, Rgs2, Pcdhga12, Liph, Bcl2a1b, Pnma8b, Eif4a-ps4, Inpp5d, Uba1, Gm5537, Dtx4, Il1a, Gucy1a2, Cebpa, Cd72, Pde4d, Cse1l, Itgb5, Adgre1, Gm10076, Stat3, Pcdhgc5, Ctss, Cd84,
Samsn1, Itgam, Arid5b, Homer1, Zc3hav1, Gm10645, Oas1g, Tcf20, Il13ra1, Lag3, Fam177a2, Ifi27, Hspa8, Hcar2, 2810459M11Rik, Mpeg1, B2m, Ccl9, Galk2, H4c8, H1f2, Gabrb2, Milr1, Eno1b, Dhx29,
Ckap5, Top1, Clec5a, Renbp, Tlr12, Pgcka1, Prex1, C4b, Pcdhgc3, Naip2, Ly86, Cx3cr1, Fcgr3, Ap3b1, Ascc3, Hexa, Gna15, Nos1, Prpf8, Eif2ak2, Mtcl3, C1qa, Vav1, Egr3, Csf3r,
Ccl6, Man2b1, Mtmr9, Irf5, Prepl, Hs6st3, Grn, Ints3, Ppp1r12a, Hsp90ab1, Gpam, Polr2b, Pabpc1, Thrap3, Rgl1, H2-D1, Myo1e, Plscr2, Nr2c2, Cd68, Hck, Irf2bpl, Gm10052, Klhl11, Pros1,
Dclk3, Ncam2, Tpr, C5ar1, Cdkn1a, Blnk, Ccl3, Tgfbr2, Tmem176b, Fcer1g, Vwa5a, Fmnl1, Ifit3b, Fbxw11, Cyth4, Incenp, Dusp6, Serpinf2, S100a1, Trem2, Olfml3, Capn3, Lgals3bp, Ubqln2, Myt1l,
Slc14a1, Kif5a, Pakap, Itgb2, Hmox1, Cd22, Caprin1, Itpkb, Gm5641, Cfh, Ctnna1, Stat1, Hsp90b1, Csf1r, Ctsh, Enc1, Oas1b, Timm23, Sorbs1, H2-K1, Kcnh5, Tifa, Irs2, Ipo7, Rgs1,
Mafb, Syk, Ctsz, Bcl2a1d, Tnfrsf1a, Grin2b, Calr, Ilrun, Laptm5, Dhx9, Tlr2, Ccl4, P4ha1, Sf3b3, Dcp2, Gusb, Arhgap25, Hif1a, Rap1b, Slc39a10, Ogdhl, Osmr, Ctsd, Ier5, Gfap,
Ugt1a7c, Mrc2, Acod1, Pon3, Ifit3, Hivep3, Sipa1l1, Gm6548, Mta3, Thbs2, Sox9, Tgfb1, Sesn3, Pag1, Peg10, Smarca2, Adap2, Spats2l, Anxa3, Hivep1, Fsaf1, Tle4, Yy1, Tyrobp, Clec7a,
Skap2, Cpeb3, Eif3a, Madd, Cracd, Snrnp200, Btk, Atf3, Unc93b1, Irf9, Pde7b, Oasl2, Rab32, Pdia6, Gm10705, Trim25, Fcrl2, Gm9761, C1qb, Trim30d, Tlr13, C3ar1, Tdrd7, Smc1a, Hspa4

Down-regulated or lower (250):
Coro6 Slc16a11 Col4a2 Ankrd10 Slc27a1 Col5a1 BC022960 Npr2 Adgrf5 Mal AC152063.15 Opalin Ssh3 Carns1 Tmem141 Gpc1 Gm38393 Pdss1 Mtf2 Ppp4r1l-ps Ccnl2 Tspyl2 2610008E11Rik Adam11 Gramd1a
Repin1 Gm15446 AC109138.1 Prpf39 Map4k2 Sppl2b Kmt5c Traip Pabpn1 Paxbp1 Leng8 Col16a1 Nxf1 Abcc5 Gm12689 Tatdn3 Rab34 Dot1l Pla2g4e Cnpy1 Echdc2 Gm10654 Slco1a4 Shisa4 Dvl1
P3h3 Ybx2 Hexd Snhg11 Stxbp2 Izumo4 Sec61a2 Rnf112 Sh3glb2 Guf1 Fam193b Ptprs Shfl Gm21244 Thpo Gm26920 L3mbtl1 Aldob Celsr3 B4galnt4 Cep164 Rgs11 Epha8 Tmem191 Rnf207
Iffo1 Crocc Gpcpd1 Col11a1 Ackr1 Zfp692 Safb2 Ccl27a Dennd6b Miip Entr1 Zfp740 Stx3 Fcho1 Tmem259 Clk4 Ppox Pxn Clec2l Rad52 Epha10 Amy1 Pnpla3 Dvl2 Tia1
Lrrc45 Mroh7 Glt8d1 Prkn Ddx55 Mog Srsf6 Nek1 Tbkbp1 Zfyve27 Dgkq Dalrd3 Slc4a3 Zc3h11a Dgcr8 Zfp512b Rab36 Dmtf1 Zkscan2 Krabd3 Pcgf2 Snrnp70 Tmem145 Zcchc7 Slc22a5
Arglu1 Ltbp4 Atxn7l2 Rtel1 Gm2956 Gtpbp2 Clk1 Rgl2 Atp11b Srsf11 Ankrd24 Hdac3 Dhtkd1 Ubap1l Rfng Ccnl1 Slc11a2 Nrbp2 Dffb Ovgp1 Ccl21f Msantd2 Hdhd5 Vmn2r84 Cd46
Ptpdc1 Wdr97 Kcnt1 Carmil3 Scg5 Snapc4 Chrd Rps6kb2 Pfas Slc2a8 Hook2 Sema6c Zfyve28 Tcea2 Cbln1 Adamts10 Ctns Dgke Aifm3 Slc7a6 Cpsf4 Col6a1 Hmgn3 Zdhhc20 Tspan2
B3gat1 Josd2 Dusp11 Tm7sf2 Matk Ltk Haghl Gm28438 Flnb Ulk3 Clcn2 Pan2 Ebf4 Thoc1 Ca4 Usp48 Ano8 GM42742 Lime1 Ccnt2 Slc50a1 Zmym3 Plekha5 Tfrc Adamts16
Trub1 Mbd6 Pcyt2 Sirt7 Lrrfip1 Inha Pigb Bmp1 Sema4f Zranb1 Snx22 Lrp13 Tmem25 Gm14150 Abcc10 Zfp335 Stk38 Col26a1 Tmem19 Dusp15 Clasrp Zfp523 Mettl25b Cpne7 Cfap65
Cercam Slc35e2 Hjurp Ajm1 Col27a1 Gm8355 Gm10563 Zfp57 Tle2 Srsf5 Sfswap Ankrd13b Sema4g Agrn Tbce Gigyf1 Abhd14b Smpd4 Ggt7 Pcdhga8 Akap8l Antkmt Cdan1 Vwa5b2 Tspoap1

Set: Gaucher Renders Viral Cns GSE142485 3
Study: GSE142485
